CPC003 VCAP 6H-estradiol-10.0
Homo sapiens, Enrichr library LINCS L1000 Chem Pert

Set type: genes differentially expressed after treatment with a drug or compound
Resource: https://clue.io/

Up-regulated or higher (23):
TXNRD1, CUL9, SOS2, TRAPPC6A, PCLAF, FGFR4, TBC1D1, RB1, CCDC144A, DKFZP434A062, PRPF18, DTNA, HACL2, NRXN2, HAVCR1, PLS1, IMPG1, DDB1, CAPRIN1, CRCT1, ARHGDIA, NPAS2, MTHFD2

Down-regulated or lower (26):
ADM AKR1C1 AKT1 APOC4 ARHGAP15 ARL4A ASGR2 ASH1L ATRX B4GALT7 BBS7 BLVRA BMP2K BRCA2 CLDN14 CRK ELAVL2 ENC1 GPATCH8 NUP133 OPLAH PSMG1 RAB27A RPL39L SPTAN1
STXBP1
